Organism: Homo sapiens
Source: LncRNA2Target, expression changes after lncRNA knockdown or overexpression

Genes that go up (299):
PARP4, GAS5, USP47, UNC5B, MIRLET7I, NPM1P30, OBI1-AS1, RPS6, ARL4AP3, ZNF33BP1, KRT16P6, SEC61A1, RNU6-638P, RNA5SP78, POLHP1, CARINH, METTL4, H2AZP4, VRTN, ROS1, MIR93, VN1R110P, ACP6, PPP1R14BP3, VIM,
TRIM29, SNHG32, EFNB2, POU3F2, ATOSB, PROM2, ASS1, OR2A14, COPG1, TAGLN2, RBM39, HMGB1P8, KTN1, GLIS3, NLRP1, CD55, HOMER3-AS1, PSME1, AGRN, ARHGAP29, PLAAT4, MIR6762, OR2A9P, PEX5L, SLTM,
NIPBL, GMPS, PELI1, RNU6-757P, PCSK6-AS1, RN7SL750P, INTS4P1, SLC38A2, ITGB4, AZIN2, SH3KBP1, ATP1A1, TNFRSF10B, PSAT1, PLA2R1, TAX1BP1, EIPR1-IT1, ZMIZ1, SPAG16, DTX4, C1GALT1C1, RPL7AP30, RNA5SP187, LINC00393, AVPR2,
RIPOR1, WARS2-IT1, CCL22, MIR4641, OCIAD2, ANO1, RNU6-610P, GSDMD, USP22, SMIM15-AS1, MOCOS, LINC01474, RNASE1, RBCK1, GCNT3, USP54, ODC1, TMEM39A, SRRM3, EIF4BP7, PLK3, OR6A2, ZBED6, MIR124-3, RPL39P18,
IDH1, HELZ2, B3GALT2, PCK2, TMEM147, UBE2R2, ZFAS1, FABP2, MUC3A, RPL22P12, RN7SL2, TSPAN14, LINC00707, TIGD2, RPS8, FERMT1, H6PD, BSND, RNU6-377P, NTN4, KREMEN1, KHSRPP1, LCN2, RPS25P9, PARP9,
SELENOF, BTN3A1, DANT2, MYRF, GFOD1-AS1, PHB1P20, LINC02026, ZNF33B, RN7SL809P, BRI3P1, STAG3L1, COBLL1, CTSZ, TOR1AIP1, MPRIP, SCARNA21, TTC3, TJP1, FAR1, EEF1A1P12, RTN3, RCAN2, TM4SF5, IGHV4-80, DNAJB1,
C1QL4, SLC24A3, RASA3, NCOA7-AS1, MIOX, BHLHE41, EREG, PTGDR2, WNK3, RN7SL558P, LINC01087, TFPI2, NPC1L1, TM4SF4, TIPARP, CYP26B1, NRBP2, NUP210, COL26A1, RPSAP9, EDEM1, TMEM14C, PMS2P10, LAMA5, DUSP4,
CLIC1P1, MIR4644, ATXN2L, SEMA3B, PCYOX1L, SLC16A5, PODXL, HOXC12, PSME3IP1P1, ATF4P3, KIF7, IVNS1ABP, OGT, BCL3, SUSD1, TRIM66, KPTN, MCL1, HMGCS1, FGF19, TULP3, SNORA74D, CORO2B, CLMN, PCDH11X,
BORA, TRABD2B, ENDOD1, RPS18, DDX11L5, KLF2, ARL6IP1, UNK, TUBA1B, TAF9P3, ECEL1P3, CICP17, GATAD1, DEFB131B, BLZF2P, RBP3, GIMAP8, LDB3, RPL39, DEK, EIF4BP3, SMARCC1, RPS4X, PLXNB2, KRT18,
DBN1, RXRA, LINC00538, PRKAR1A, C20orf202, NIPAL4, BMAL2, RPL10, KDELR2, MAGT1, LINC02343, MYOM3, POTEKP, BTBD17, HHLA2, HSF1, LINC00313, KLHL29, ADH1A, ADAM8, CACNG4, RUNX3, ITGB5, MIR4728, PHLDB1,
FOS, POGLUT2P1, LINC00222, GALNT9, FAM201A, SHOC1, RBL2, S100A6, NSMAF, MS4A8, GOLGA6L3P, RNU6-90P, HNRNPA1P37, BEST1, VWA8-AS1, COMMD6, ESRRAP2, CLIC4, COG8, HSP90AB1, TM4SF1, EXT1, PCBP1-AS1, CEBPG, EPB41L1,
LCK, TRIM14, FAM131B, LINC01013, DNAJC10, TCHP, TFAMP1, SNORA19, LRRC32, NT5CP1, SHISA4, APOL6, SKI, TRPV6, BMPR1B, RAB20, LRP8, TP53I11, CNOT3, SULF2, FAM209A, FAM221A, LINC00484, SFXN3

Genes that go down (294):
ABHD12, ABLIM1, ACOX2, ACSBG2, ACSL5, ACSM4, ACSS3, ACTL8, ACY1, ADGRB3, AGO2, AGRP, AKR1B10, AKR1C2, AKR1C3, ALDH1A1, ANAPC2, AQP3, AQP5, AQR, ARF4, ASB9P1, ATP1B1, BAG5, BRWD1-AS1,
C1QBP, C9orf78, CALCOCO2, CAMSAP3, CCDC120, CCDC51, CCNA2, CDCA5, CDK2, CDKL4, CDS1, CEACAM22P, CEACAM5, CGN, CISD1, CLCN7, CLCNKB, CLYBL, CNRIP1, COL11A1, COL24A1, COX14, CPD, CPEB3, CSTL1,
CTAGE11P, CTDSP2, CUTA, CYP46A1, DDX18, DDX21, DDX5, DIRAS1, DNALI1, DOCK10, DPYD, DRC11, DYRK3, EDA2R, EHBP1, EHBP1L1, EIF4A1P5, EIF4G2, EIF5A, EMC7, ERGIC2, ERMP1, ERRFI1, EZH2, FAF2,
FAM120A, FGD1, FGFBP1, FITM1, FTH1P24, FTL, G6PD, GLI3, GOLGA6A, GPR153, GPRC5B, H2BC12, HCG4P7, HGFAC, HIP1R, HMGB1P14, HNF1A, HNRNPA2B1, HNRNPH2, HRNR, HSPA8, HSPA9, HSPH1, HTR2B, IARS1,
IFRD1, IL27RA, IL6R-AS1, INTS11, ISG20L2, ITGA2, ITGB6, KCNIP4-IT1, KCNJ9, KIAA0513, KIFC3, KLF3, KLHL13, KPNA6, LAMC1, LAMP1, LHB, LILRB5, LIMA1, LINC00379, LINC01031, LINC01234, LINC01287, LINC01426, LINC01635,
LINC01963, LINC02373, LINC02387, LMAN1L, LOC105371045, LRIG1, LRIT3, LRPPRC, LRRC14B, LRRC8A, LY96, MALL, MARS1, MAST4, MCM2, MED12L, MED29, MEF2C, MIR320B2, MIR331, MIR3671, MIR4257, MIR6069, MIR6509, MMP27,
MOSPD3, MPO, MPP1, MRFAP1, MRPL10, MT-ND1, MT-ND2, MT-ND4L, MT-ND6, MTATP6P1, MTND4LP30, MTUS2, MUC19, MUC22, MYL12BP1, NACC2, NAGK, NAPA, NCOA2, NCR3LG1, NDUFA5P11, NELFB, NFIX, NOX1, NRXN3,
NUP155, NUP210P1, NUPR1, OCLN, OR10H5, OR5AC2, OR6L1P, OSBPL10-AS1, OTOG, PAICSP1, PAPSS2, PCBP2P1, PCDH10, PCDHGA8, PI4KA, PIPSL, PLCD3, PLCL1, PM20D1, POLDIP3, POU4F3, POU5F1P3, PRPF3, PRPF6, PRPF8,
PRRG2, PXK, PYGB, QRSL1P3, RAB18, RALGPS2, RASA4DP, RBP2, RMST, RN7SL168P, RN7SL405P, RN7SL440P, RNA5SP52, RND2, RNGTT, RNU6-100P, RNU6-1316P, RNU6-312P, RNVU1-15, ROPN1, RP1L1, RPS13P2, RPS6KA4, RWDD1, RYKP1,
S100P, SCAF1, SCARNA5, SEPTIN12, SERHL2, SFSWAP, SH3GL1, SIRT1, SLAIN2, SLC17A8, SLC22A3, SLC25A1P5, SLC25A3, SLC27A4, SLC34A2, SLC35A5, SLC39A8, SLC4A1, SLC5A4-AS1, SLC6A10P, SLC6A6, SLC6A8, SLCO2A1, SLITRK3, SNORA59A,
SNORA77, SNRNP200, SNX16, SOX2-OT, SPATA46, SPTBN1, SQSTM1, SRP9, SSTR5-AS1, ST3GAL2, STARD10, STX3, SURF2, TARS1, TCP10L2, TCP10L3, TET3, TFRC, TMEM141, TMEM245, TMPOP2, TMPRSS11E, TNFSF4, TNIP1, TPST1,
TRAP1, TRIM33, TSHR, TSN, TSPAN33, TUBA4A, TXNIP, UBE2G2, USPL1, UTP18, WDFY4, WNK2, XRCC5, XRCC6, YAF2, YBX1, ZNF474, ZNF737, ZNRF1

Experiment: SLC25A25-AS1 experiment 199
